# MGS1003 Murine C2C12 myotube 144h diff v 96h diff GSE16992

Organism: Mus musculus
Source: Enrichr library SysMyo Muscle Gene Sets
Set type: genes differentially expressed in disease samples or models against controls
Resource: http://sys-myo.rhcloud.com/

Up-regulated or higher (162):
4930447F24Rik, 4930568G15Rik, 4933438B17Rik, Abca3, Abhd1, Abhd4, Adamtsl1, Adamtsl4, AI839979, Aldh3b1, Alg10, Amh, Ampd1, Anxa13, Aopep, Ap1g2, Ap4s1, Aplnr, Apol8, Arfgap2, Asb11, Asb14, Atoh1, Atp6v0e2, AW011738,
BC025446, Ca9, Cacna1g, Camk2n1, Camk2n2, Ccn5, Cd28, Celsr3, Chadl, Chrna1, Ciao2b, Clu, Cmbl, Cnot10, Cox7a1, Cox8b, Cp, Cpm, Ctsd, Cxcl14, Cxcr6, Cyp2d22, Dcpp3, Dennd2c, Dhps,
Dhx38, Dlx2, Dnajb4, Dtd1, Dtx3l, E2f6, Enho, Fam174b, Fam187b, Fgfrl1, Foxred2, Fxyd1, Gabrr1, Gdf5, Gfra1, Glmp, GM15440, Gm17546, Gpx3, H4c9, Hes3, Hexa, Hhatl, Hs3st1, Hspb7,
Htra3, Ifna4, Igf1, Igfbp4, Ighm, Il12a, Il20rb, Irgm1, Itgae, Klk1b26, Lgals3bp, Lig1, Lims2, Ltbp3, Fez1, Mapk12, Me3, Medag, Mefv, Metrnl, Mfap5, Mgarp, Mims2, Mllt11, Mmel1,
Mov10l1, Mrpl55, Msc, Mt1, Mt2, Mxd1, Mxra8, Myh2, Myl2, Myo1d, Myot, Ncf1, Ndrg2, Neu1, Ntn5, Nubp2, Odc1, Opn3, Pced1b, Pla2g15, Plekha3, Plekhb1, Prdm1, Prxl2b, Psmc4,
Psmd7, Pth1r, Rab30, Rab44, Rasl12, Rdh5, Rrad, Rundc3b, S100a14, Sbsn, Selenop, Serpinb6a, Serping1, Sh3bgr, Shroom1, Slc11a1, Slc17a3, Slc26a6, Smpx, Snap47, Sprr1a, Ssh2, St6galnac6, Stambp, Syce3,
Tceal7, Tjp3, Tmem79, Tnfsf9, Tpm3, Trafd1, Tspan8, Txndc16, Wfdc2, Zc2hc1b, Zfp715, Znrf2

Study: GSE16992
